Set: CFD
Species: Homo sapiens
Database: Harmonizome dataset LINCS L1000 CMAP CRISPR Knockout Consensus Signatures
Description: complement factor D (adipsin). The protein encoded by this gene is a member of the trypsin family of peptidases. The encoded protein is a component of the alternative complement pathway best known for its role in humoral suppression of infectious agents. This protein is also a serine protease that is secreted by adipocytes into the bloodstream. Finally, the encoded protein has a high level of expression in fat, suggesting a role for adipose tissue in immune system biology. [provided by RefSeq, Jul 2008] (NCBI Entrez Gene Database, 1675)
Link: https://ncbi.nlm.nih.gov/gene/1675
Set type: gene perturbation
Association: gene-gene associations by differential expression of gene A following perturbation of gene B
Measurement: gene expression by L1000 assay

Increased expression (250):
GNAI1, DMD, HPGD, DNAJA3, COG7, MAP7, STAT3, CXCL14, TYRP1, CA2, PCLAF, TMSB15A, ADH1B, F2R, BIRC5, CXCL12, RPS4Y1, MYBPC1, ADH1C, SRSF1, OLFM1, MAGT1, CD36, PBX1, BEX1,
ESR1, EEF1A2, MEN1, SLC27A2, SPINK2, AKAP8, ABCA8, NPR3, BRCA1, TMEM45A, SUB1, PPBP, NTS, GSTM3, ASF1B, F3, NDUFAB1, FBXO11, PLP1, FCER1A, HMG20B, NRGN, SELENOP, AGTR1, LYVE1,
MOXD1, CALML5, APLP1, NPIPB3, SFRP1, KIF20A, ANGPT1, FHL1, STMN2, NCOA3, NDN, PRR11, ALDH1A1, WFDC1, PCK1, TFF3, CLEC2B, TOX, GPR37, ENPP2, BEX3, OIP5, SNCA, CLU, ASH2L,
HOPX, LAPTM4B, RNF130, TACC1, PRMT1, CGA, TRMT2B, CCNA2, CD69, SLC26A2, ERLIN2, CPVL, DUT, EIF4EBP1, RGS1, EGR3, NPY1R, B3GNT1, INSM1, TFDP1, POLE2, PAFAH1B3, ADAMDEC1, RIMBP2, TMEM14A,
PLPBP, LEPR, CHEK1, UQCRC2, SRC, FBN2, TNNT1, HELLS, CADM1, RPRD1A, SELENOT, ISOC1, CDCA4, UGT2B28, PSTPIP2, SEMA3C, NOVA1, IMPA2, PRKAR2B, RAD54B, THBS1, STOM, CASP2, UNG, PSIP1,
PCSK1, PCYOX1, GDE1, CPS1, NUSAP1, CLCA4, FSD1, PTGER3, ASCL1, LOX, TAF9B, ANO3, CEACAM5, DIRAS3, KDM5D, NUDT21, MRPL39, ENO2, VANGL1, PTPRZ1, DPYD, SLC26A3, ARID4A, TMEM38B, ATG5,
EIF1AY, LSM1, AK5, PTGS2, IL13RA2, EIF4E, NR2F1, RNPS1, UGT2B15, PSMD10, YIPF5, LITAF, CHN2, GUSBP3, RHOA, LCP1, RBBP4, RMI1, DHFR, TPX2, GAS1, SLC17A5, SCNN1B, CLCA1, PLEKHJ1,
VBP1, CA3, PLA2G2A, NCAPG2, PAH, DLGAP5, HNRNPH1, TMEM50B, IFRD2, SOSTDC1, GAMT, MYBL2, ICMT, GLTP, GINS1, ODAM, ETFDH, TFAP2C, CAND2, FBN1, GFRA1, FAM30A, GLUL, CXADR, PCNT,
HADHA, POLR2L, PRMT2, TMEM47, TIPRL, ACKR3, ANP32E, FGFR3, TPGS2, DDHD2, TWIST1, ZNF721, MRTFB, MEOX2, GINS2, ATP5F1A, TMEM168, CELSR2, DLK1, TLE4, NNT, FKBP5, FBLN5, KLHDC3, CD164,
BCL2A1, ACYP1, PTPRN2, ITSN1, FZD6, SIAH2, RNF125, ATP8B1, NDFIP1, MMRN1, AHI1, SRGN, HPF1, WDR7, ACP6, MYL2, HPGDS, MYOT, MYT1L, LANCL1, CLDN8, CD48, ELAVL1, CCL8, MYH2

Decreased expression (250):
ALOX5, ALDH7A1, CCL20, CFB, TGFBI, TFPI2, MX1, XIC, IFI27, G0S2, HMGCS1, INHBA, GPRC5A, CDKN1A, JAG1, CHAC1, LAMC2, LCN2, KRT18, PMEPA1, KRT19, GALNT3, PLXNB2, POU2AF1, REG1A,
NT5E, WASHC4, YBX3, VEGFA, SSBP2, PLAAT3, CXCL8, TGFA, ALDH2, ODC1, PICALM, HSPA6, HMOX1, LAMB1, KCNJ16, SLC3A2, JCHAIN, ASNS, UPP1, CSRP2, INAVA, MMP7, BIK, LBH, CRISPLD2,
HSPA1A, LAMB3, PTK2, CD79A, ISG15, ZBED2, SC5D, LEF1, TM4SF1, TACSTD2, S100A11, CXCL1, CYP1B1, PRSS3, ADD3, TNFRSF10B, RIN2, FN1, ADIRF, STC1, KLK11, GEM, WDR45, BTG1, SERPINB2,
BIRC3, GALNT7, SPAG9, ARNT2, CXCL5, PDZK1IP1, TIMP1, RBM47, COL9A2, ADGRF5, CD55, LYPD1, SLC7A8, MAFB, VTCN1, H2BC12, DDIT3, PAN2, COL16A1, NBL1, TNIP1, EFNA1, SQSTM1, RCBTB2, MZB1,
GALC, HIP1R, SCPEP1, H2BC5, DGKD, ZBTB18, PAX5, ZMIZ1, PLAAT4, SLC2A1, BTG2, ATF3, LRP4, RELB, MALL, CEMIP, KLK10, C3, SOX9, MET, STAT6, CDH1, CXCL2, IL1B, PDLIM4,
PGGHG, CHD7, DEFB1, SNAI2, IPO13, EPS8, DEGS1, INPP5A, BGN, AEBP1, COL5A2, CEACAM6, LPXN, PXDC1, PXN, FTSJ3, TAX1BP3, TJP2, CD9, XPNPEP1, KCTD12, IGF2R, KRT15, P4HA2, SLC2A6,
MAP4K4, PIEZO1, BACH2, PELO, SH3TC1, LGALS3BP, DOCK9, NPC2, PGAP6, SELENBP1, S100A10, IFIT1, OSBPL9, SMURF2, CTBP2, FNDC3B, IRF7, MT1X, TXNRD1, CLCN4, TNFRSF12A, FOLR1, RND1, TIPARP, SPATA20,
IFI44, TGM2, GADD45B, DENND5A, VGLL4, TCL1A, ZNF395, H2AC6, NCF1C, CHST15, PDE9A, SLC30A1, LTF, GLRX, IFI44L, PLK2, KLHL21, BAZ2A, TMPRSS2, LAT2, CTNND1, SLC38A1, SDCBP, LIPG, S100P,
ADAM10, TARS1, CTSZ, MED13, SLC18A1, JAK1, RRAGA, CYP4B1, TSPAN8, PLBD1, HK2, PTN, LPAR6, CSGALNACT1, SUN1, PHLDA1, RNF19B, ZHX2, HIC2, ARG2, ID3, JMJD1C, GPRC5C, MXRA5, STEAP1,
ARHGEF18, HGD, MYH9, SLC7A5, AKAP8L, MGLL, GNL2, PARP8, QSOX1, OGA, ACBD3, RNASET2, CSRP1, KYNU, GRB10, ITGA5, VAMP8, ELF4, TSPAN1, KRT14, ST6GAL1, H1-2, EGFL6, POLDIP2, CDCP1
